Gene set: GSE214596,GSE214598 1 V 4 ROSIGLITAZONE MOUSE
Species: Mus musculus
Database: Enrichr library RummaGEO DrugPerturbations 2025
Study: GSE214596, GSE214598
Set type: genes differentially expressed after treatment with a drug or compound
Resource: https://rummageo.com/

Up-regulated or higher (1068):
Abca1 Abcc1 Abce1 Abhd2 Abhd5 Acaa1a Acbd3 Ackr3 Acox1 Acsl1 Acsl4 Acvr1b Adam19 Adamts4 Adamts9 Adipor2 Adra2a Aebp2 Aff4 Afg2a Afg3l2 Agfg1 Ago2 Ahctf1 Ahcyl2
Ak4 Akap11 Akap13 Alas1 Aldh18a1 Aldh9a1 Aldoa Alg11 Alkbh1 Alkbh5 Alpl Ammecr1 Angptl4 Ank Ank3 Ankrd17 Ankrd52 Anxa2 Anxa5 Api5 Apln Apmap Areg Arel1 Arf4
Arfgef1 Arfgef2 Por Arhgap29 Arid3a Arid5a Arih1 Arih2 Arl4c Arl5a Arl5b Armcx4 Arpc2 Arrdc3 Ascc3 Asns Atad1 Atf3 Atf4 Atg101 Atp13a3 Atp1a1 Atp2a2 Atp6v1c1 Atp7b
B4galt1 B4galt5 Bag2 Bag3 Baiap2l1 Bambi Basp1 Baz1a Bcar3 Bcat1 Bcl2l13 Bdp1 Bhlhe40 Bin1 Bltp1 Bltp3b Bmal1 Bmp2k Bmper Bop1 Brd1 Brix1 Btaf1 Btg1 Btg2
Bzw1 C1qbp C2cd2 Cald1 Calm1 Camsap2 Caprin1 Casp8ap2 Cavin1 Cbarp Cblb Ccdc47 Ccdc6 Ccdc71l Ccdc85b Ccnl1 Ccnt1 Cct3 Cct6a Cd164 Cd274 Cd44 Cd53 Cdc25a Cdc42bpa
Cdc42se1 Cdca7 Cdk13 Cdk17 Cdk18 Cdkn1a Cdr2 Cdr2l Cdv3 Cebpb Cebpd Cebpz Cep170 Cerk Chchd4 Chd1 Chka Chst11 Chsy1 Chuk Ciapin1 Clcf1 Cldnd1 Clic4 Clip2
Clmp Clock Clstn3 Cltc Cmip Cmtr2 Cnbp Cndp2 Cnnm2 Cnnm4 Cnot7 Cobll1 Col11a1 Col4a1 Col4a2 Col6a3 Coq10b Cpeb4 Cpm Cpt1a Creld2 Crem Crhbp Crlf1 Cry1
Csde1 Csf2rb Csnk1a1 Csrnp1 Csrp2 Cth Ctnna1 Ctu2 Cx3cl1 Cyp26b1 Cyp51 Dcaf10 Dcbld1 Ddi2 Ddit4 Ddx18 Ddx20 Ddx21 Ddx31 Ddx3x Ddx5 Ddx51 Ddx54 Derl1 Dgat1
Dgke Dgkh Dhx15 Dhx40 Dimt1 Dip2c Dis3 Dlg1 Dlx3 Dmtf1 Dnaja2 Dnajb1 Dnajb9 Dnajc5 Dnm1l Dtnbp1 Dusp1 Dusp10 Dusp4 Dusp5 Dusp6 Dusp9 Dync1li1 Dyrk1a Eaf1
Eea1 Eef1d Eef1e1 Efr3a Egfr Egln1 Egln3 Egr2 Ehd1 Eif1ad Eif2s1 Eif2s2 Eif3a Eif4a1 Eif4e Eif4g1 Eif4h Eif5 Elavl1 Ell Elmo1 Elmod2 Emd Emsy Enpep
Epb41 Epb41l1 Eprs1 Eps8 Erc1 Ercc6 Ero1a Errfi1 Etf1 Etnk1 Ets2 Etv3 Etv6 Ezr F11r Fam110c Fam117b Fam162a Fam91a1 Far1 Farsb Fbxl5 Fdx1 Fem1b Fermt2
Fgb Fgf2 Fgf7 Fgfr1 Fgg Fgl2 Fhdc1 Fitm2 Flcn Fmnl2 Fndc3a Fndc3b Fos Fosl1 Fosl2 Foxj3 Frmd4a Fst Fubp1 Furin Fyn G3bp2 Gak Galnt1 Galnt2
Gapdh Gars1 Gclc Gcnt2 Gcnt4 Gfod1 Gfpt1 Gfpt2 Ggct Gja1 Gjb3 Gla Glis1 Glis3 Glrx5 Gmnn Gmps Gnl2 Gnl3 Golga7 Golph3 Gopc Gorab Gorasp2 Got1
Gpalpp1 Gpat3 Gpbp1 Gpc1 Gpcpd1 Gpd2 Gpr35 Gprc5a Gprc5b Grem2 Grhl1 Grk5 Grpel1 Grsf1 Grwd1 Gsdme Gsto1 Gtf2e2 Gtf2f1 Gtpbp1 Gtpbp4 Gys1 Hacd2 Has1 Has2
Haus6 Hbegf Hcar2 Hccs Hdac4 Heatr1 Heatr5a Hectd2 Hid1 Hif1a Higd1a Hilpda Hivep1 Hk1 Hk2 Hmga1 Hmgcr Hmgcs1 Hmgxb3 Hmox1 Hnrnpa2b1 Hnrnpab Hnrnpc Hnrnph2 Hnrnpk
Hnrnpu Hnrnpul2 Homer1 Hsd17b7 Hsp90aa1 Hsp90b1 Hspa13 Hspa5 Hspa8 Hspa9 Hspb8 Hspd1 Hsph1 Hycc1 Hyou1 Iars1 Ibtk Ice1 Id1 Id4 Ier2 Ier3 Ifrd1 Igf2bp2 Igfbp3
Igsf9b Il13ra1 Il17ra Il1r1 Il1rl1 Il4ra Il6 Ilrun Impdh2 Inhba Insr Ipo7 Iqgap1 Irf2bp2 Irf4 Irs2 Isca1 Isg20l2 Ist1 Isy1 Itga5 Itgav Itgb3 Itpk1 Itprip
Ivns1abp Iws1 Jade1 Jade3 Jak1 Jak2 Jcad Jmjd1c Jmjd6 Jmy Josd1 Junb Kansl2 Elk3 Kctd11 Kdm3a Kdm4b Kdm7a KIAA0408 Klf10 Klf4 Klhl21 Klhl26 Knop1 Kpna1
Krt13 Krt19 Lamb1 Lap3 Larp1b Larp4b Las1l Ldha Lgals3 Lhfpl1 Lhfpl2 Lif Limk1 Lims2 Litaf Lmbr1 Lmbrd1 Lmbrd2 Lmo4 Lmtk2 Lonp1 Lonrf1 Lonrf3 Lpcat3 Lrg1
Lrrc32 Lrrc58 Lrrc59 Lrrc8b Lrrfip1 Lrrn4cl Lsg1 Lsm1 Lsm11 Ly75 Maff Mak16 Man2a1 Manf Map2k1 Map2k4 Gck Map4k5 Mapk1ip1l Mapk6 Mapk8ip3 Mapk9 Mapkapk2 Mapkapk3 Mapkbp1
Marchf3 Marchf6 Mast4 Mcfd2 Mdfic Mdn1 Med13 Med13l Med14 Med7 Medag Metap1 Metrnl Mfap3l Mga Mib1 Mindy1 Mmgt1 Mocs2 Morf4l2 Mospd1 Mpg Mrap Mrps18b Msantd7
Msl2 Msmo1 Mtcl1 Mtf1 Mthfd1l Mthfd2 Mtmr10 Mtnr1b Mtpn Mtrr Mul1 Mxi1 Mybbp1a Myd88 Naa15 Naa25 Nars1 Nav3 Ncbp1 Ncoa4 Ncs1 Ndel1 Ndrg1 Nectin1 Nek6
Net1 Nfatc1 Nrf1 Nfe2l2 Nfil3 Nfkb1 Nfkb2 Nfkbiz Nfya Niban2 Nid1 Nifk Nip7 Nipal1 Nktr Nmnat2 Nnmt Noazfp Noc3l Noc4l Noct Nol10 Arc Nolc1 Nom1
Nop2 Nop58 Notch2 Npm1 Nppc Nr4a1 Nr4a2 Nr4a3 Sf1 Nrg4 Nrp1 Nsun2 Nt5dc3 Nucleolin Nudt4 Nufip1 Nup153 Nup50 Nup54 Nup98 Nus1 Nxf1 Odc1 Oga Olr1
Id3 Osbpl8 Osgin2 Osmr Otud4 Oxsr1 P4ha1 P4ha2 P4hb Pak1ip1 Pak2 Pak3 Pakap Pals2 Pappa Parm1 Parvb Patl1 Pcf11 Pck1 Pcna Pcsk5 Pdcd10 Pdcd11 Pde10a
Pde1a Pde4b Pde4d Pdgfc Pdgfra Pdk4 Pdp2 Pdpn Pds5a Pdss1 Pdxp Pdzd2 Peak1 Peg10 Penk Per1 Pex5 Pfkl Pfkp Pgam1 Pgam5 Pgk1 Pgm1 Pgp Pgrmc2
Phb2 Phlda1 Phospho1 Pi4k2a Picalm Piga Pigq Pik3ca Pim1 Pim3 Pip5k1a Pitpnc1 Pitpnm1 Pja1 Pkm Pla2g12a Plagl1 Plau Plaur Plekha3 Plekhm2 Plin2 Plin4 Plod3 Plpp3
Pmepa1 Pnrc1 Pold4 Polr1a Polr1c Polr3d Pou6f1 Ppa1 Ppan Ppard Ppat Ppif Ppme1 Ppp1r15b Ppp2ca Ppp2r1b Ppp2r2a Ppp4r3a Pprc1 Prag1 Prelid3b Prg4 Prkar1a Prkar2a Prkg2
Prkx Procr Prrx1 Prtg Prune1 Psma5 Ptar1 Ptgs1 Ptgs2 Ptp4a1 Ptpn1 Ptpn2 Ptprf Ptprj Pum2 Pum3 Pus1 Pwp2 Pxdc1 Pmp22 Pxn Qsox1 R3hdm1 Rab3ip Rabgef1
Rabggtb Rai14 Ranbp2 Rap2a Rars1 Rasal2 Rassf1 Rassf3 Rbm19 Rbm27 Rbm47 Rbms1 Rcan1 Rcl1 Rcor1 Rdh10 Rdh13 Rhou Ric1 Riok3 Rlf Rlim Rnf125 Rnf144a Rnf149
Rnf19a Rnf19b Rnf217 Rnf4 Rorb Rpl12 Rps6ka3 Rraga Rras2 Rreb1 Rrm2 Rrn3 Rrp12 Rrp1b Rrp9 Rrs1 Rsbn1 Rsl1d1 Rundc3b Runx1 Runx2 Rusc2 Ruvbl2 Rwdd4a S1pr1
Sacs Safb2 Sar1a Sash1 Satb2 Sav1 Sbno1 Sbno2 Scfd2 Scyl2 Sdad1 Sdc1 Sdc4 Sdcbp Sec16a Sec22b Sec24a Sec24b Sec61a1 Sec63 Seh1l Selenoi Selenop Sema3c Sema6b
Sema6d Sema7a Senp2 Senp5 Septin9 Serpine1 Sf3b1 Spp1 Sgtb Sh2b2 Sh3glb1 Sh3pxd2b Shb Shc4 Siah2 Sik1 Sipa1l2 Six4 Skil Slc12a2 Slc16a1 Slc16a11 Slc16a13 Slc20a1 Slc22a5
Slc23a2 Gda Slc25a25 Slc25a28 Slc25a37 Slc25a51 Slc2a1 Slc30a1 Slc30a5 Slc30a9 Slc37a2 Slc39a14 Slc3a2 Slc40a1 Slc41a1 Slc41a2 Slc4a4 Slc4a7 Slc66a2 Slc6a17 Slc72a1 Slc7a1 Slc7a5 Slc7a6 Slco2a1
Slit2 Slk Smad7 Smarca5 Smchd1 Smg7 Smim14 Smim3 Smndc1 Smox Snai1 Snapc1 Snx18 Soat1 Socs2 Socs3 Sod2 Xdh Sox9 Spag9 Sphk1 Spire1 Spon2 Spred1 Spry4
Spsb1 Sptlc2 Sptlc3 Spty2d1 Sqle Sqstm1 Srgap1 Srm Srprb Srsf11 Srxn1 Ssb Ssr1 St3gal1 Stac2 Stag2 Stambpl1 Star Stard4 Stat3 Steap4 Stk11 Stk40 Stom Strap
Stt3a Stx11 Stx6 Suco Sun1 Surf6 Syvn1 Tab3 Tada2b Taf1 Taf4b Tafa5 Tapt1 Tarbp1 Tars1 Tasor2 Tatdn2 Tbl2 Tbrg4 Tcf25 Tcim Tcp1 Tdg Tead1 Tent4b
Tes Tet2 Tgfbr1 Tgm2 Thap12 Thbd Timp1 Tiparp Tjp2 Tlcd3a Tle3 Tll1 Tma16 Tmed5 Tmeff1 Tmem11 Tmem120a Tmem167 Tmem170b Tmem185a Tmem87b Tmem97 Tmtc2 Tnc Tnfaip2
Tnfaip6 Tnfrsf11b Tnfrsf1a Tnfrsf1b Tnfrsf21 Tnrc18 Tob2 Tomm70a Top1 Tpbg Tpcn2 Tpi1 Tpm4 Tpr Tpst2 Tra2a Tram2 Trappc5 Trib1 Trim25 Triobp Trip11 Trmt6 Trmt61a Tsc22d1
Tshz3 Tsr1 Ttc39b Ttc39c Tuba1c Tubb2a Tubb6 Tut1 Twist2 Txn2 Txndc11 Txndc9 Txnrd1 Tysnd1 Uap1 Uba5 Ubash3b Ube2d2a Ube2g2 Ube2j1 Ube2o Ube2q2 Ube2z Ubfd1 Ubiad1
Ubqln4 Ubr5 Uck2 Ugdh Ugp2 Uhmk1 Unc5b Urb1 Uso1 Usp10 Usp12 Usp13 Usp33 Usp34 Usp36 Usp37 Usp38 Usp48 Usp7 Usp9x Utp14a Utp15 Utp4 Vapa Vasn
Vav3 Vcan Vdr Vegfa Vgf Vhl Vps54 Wapl Wdr3 Wdr36 Wdr4 Wdr43 Wdr77 Wsb1 Wwtr1 Xbp1 Xpo4 Xpot Xylt1 Yrdc Ythdf2 Ywhag Ywhaz Zbed4 Zbtb11
Zbtb21 Zbtb35 Zbtb38 Zc3h12a Zdhhc5 Zfand2a Zfc3h1 Zfp451 Zfp516 Zfp655 Zfp697 Zfp706 Zmiz1 Zmym3 Zmynd19 Znrf1 Zpr1 Zswim6

Down-regulated or lower (681):
Abca7, Abca9, Abcb8, Abcd1, Abcd2, Abhd14b, Ablim1, Ablim2, Accs, Acp2, Acta2, Actr3b, Acy3, Adamts12, Adamts5, Adcyap1r1, Adgra2, Adgre5, Adi1, Adora1, Adra1d, Adrb3, Afdn, Aff3, Agfg2,
Ahdc1, Ahnak2, Ajuba, Amdhd2, Amer1, Amot, Amotl1, Angel2, Angpt1, Angptl2, Ankrd46, Ano10, Aoc3, Aox1, Apba1, Aph1b, Apol6, Appl2, Arap1, Arhgap12, Arhgap18, Arhgap23, Arhgap24, Arhgap28, Arhgap35,
Arhgef10, Arhgef10l, Arhgef17, Arhgef19, Arid1b, Arid5b, Arsj, Asap1, Asap3, Aspa, Atf7ip, Atg13, Atg2a, Atl3, Atosa, Atxn1, Azin2, B3galnt1, Bahcc1, Bbx, Bcl11b, Bcl2, Bmf, Bnc2, Brca2,
Btbd2, C1qtnf1, C1rl, Cacna1a, Cacna1g, Calcrl, Capn1, Capn5, Cbx6, Cbx7, Cc2d1b, Cc2d2a, Ccdc9b, Ccn1, Ccn2, Ccn4, Ccser2, Cd99l2, Cdc40, Cdc42ep1, Cdc42ep3, Cdc42ep4, Cdk14, Cdk19, Cdk5rap3,
Cdk6, Cdkn2b, Cdkn2c, Cep57l1, Cep72, Chd9, Chmp1a, Chst12, Cic, Cilk1, Clcc1, Clcn7, Cldn15, Cln6, Cnksr3, Cnn2, Cnn3, Cnppd1, Cnst, Cntln, Coa3, Cog4, Coq8a, Cp, Cped1,
Cpne2, Cpped1, Crebrf, Crot, Ctc1, Ctdsp1, Ctdsp2, Ctns, Ctso, Cuedc1, Cxcl12, Cyb561a3, Cygb, Cyp19a1, Cys1, Daam2, Dact3, Dbp, Dcaf4, Dcaf8, Dchs2, Dctn1, Dctn2, Ddit4l, Dennd2b,
Depdc5, Deptor, Dgcr2, Dglucy, Dguok, Dhrs3, Dipk1a, Dnaaf9, Dnajc18, Dnm2, Dock11, Dock9, Dtna, Dtx2, Dtx4, Dusp7, Dyrk1b, Dzip1, Ebf2, Ect2, Eeig1, Eepd1, Ehbp1, Ehmt2, Eif4ebp2,
Emilin1, Hlf, Epb41l2, Ephb6, Erbb2, Ercc5, Esr1, Eva1b, Evc, Evi5l, Exoc4, Ezh1, F8, Fads1, Fads2, Fam110b, Fam13a, Fam13c, Fam168a, Fam171b, Fam20a, Fam53b, Fas, Fasn, Fbxl20, Fbxo25,
Fbxo31, Fbxo32, Fbxo45, Fchsd2, Fcsk, Fgd3, Fhip1a, Fhl2, Fhod1, Filip1l, Fmn1, Fnbp1, Focad, Foxn3, Fyco1, Fzd2, Fzd4, Fzd5, Fzd8, Gab1, Galm, Garre1, Gask1b, Gatb, Gdf7,
Gfod2, Ggt5, Gnpat, Gpr161, Gprc5c, Gprin3, Grem1, Gstz1, Gtf2i, Gtse1, Gxylt2, Gypc, H1f0, H2az2, Hacd4, Hbp1, Hdac9, Hectd3, Hectd4, Hip1, Hmgb3, Homer3, Hoxc12, Hp1bp3, Hs1bp3,
Hscb, Htra3, Hvcn1, Idh1, Idua, Ifit2, Ift172, Ift46, Ift70b, Ift81, Ikbkg, Il11ra1, Il17rd, Ing4, Inka2, Ints6l, Ip6k1, Iqgap3, Irf1, Islr, Itm2b, Itpr2, Jdp2, Jup, Kank1,
Kank2, Kansl1l, Kcnq4, Kctd2, Kidins220, Kif13b, Kif1b, Kif1c, Kif7, Klf15, Klhl22, Klhl24, Klhl5, Klhl8, Lasp1, Ldah, Ldb1, Lfng, Lgalsl, Lifr, Lima1, Lix1l, Loxl1, Lpin3, Lrch4,
Lrrc17, Lrrc39, Lrrcc1, Lrrk1, Lurap1l, Lyst, Lzts2, Lzts3, Maf, Maf1, Maml2, Man1c1, Map2k5, Mapre2, Marchf8, Marcks, Marveld1, Mat2b, Mbd4, Mbd5, Mc5r, Mcrs1, Mecom, Med16, Mef2a,
Mef2c, Mettl27, Mfsd11, Mfsd12, Mgat4b, Mid1ip1, Mid2, Mlh3, Mllt3, Mmd2, Mn1, Mocs1, Morc4, Mpdz, Mpst, Mrps6, Msrb3, Mta1, Mtss2, Mturn, Mtus2, Mvk, Mxd4, Mxra7, Myadm,
Myh10, Myl9, Mylip, Myo1e, Myo1c, Myo7a, Myorg, N4bp2l1, Naa80, Nacc2, Nagk, Napepld, Natd1, Ncapd2, Ncoa2, Nedd4, Nek8, Nek9, Neurl1b, Nfic, Nfix, Nicn1, Nkiras2, Notch1, Nova1, Nox4,
Npr3, Nrep, Nrm, Nrp2, Nsd1, Nuak1, Nudt12, Nudt13, Nudt16l1, Nudt7, Numa1, Nusap1, Oaz2, Ocrl, Odf2, Oit3, Oma1, Ophn1, Orai3, Osbpl1a, Osbpl5, P2rx5, Pacs2, Palld, Palm,
Paqr4, Pard3, Pard6g, Parp11, Parp16, Pawr, Pcbp4, Pcdh18, Pcyox1, Pdcd4, Pde1b, Pde7a, Pdgfrb, Pdlim2, Pdlim5, Pdp1, Pdzd7, Peli2, Per3, Pfkfb1, Phactr2, Phc3, Phka2, Phlda3, Pigk,
Pik3ip1, Pik3r1, Pik3r2, Pik3r3, Pitpnm2, Pkn1, Plce1, Plekhg5, Plekhh2, Plekhh3, Plekhm1, Plin3, Plk2, Plscr4, Plxnd1, Pmm1, Pnpla3, Pnpla5, Pnpla6, Pnrc2, Pofut1, Ppip5k1, Ppl, Ppm1h, Ppm1m,
Ppp1r12b, Prkd1, Prps2, Psmb9, Ptch2, Ptpn14, Ptpn21, Pwwp2b, Pwwp3a, Pwwp3b, Pygb, Rab36, Rab3gap2, Rab3il1, Rab5b, Rab8a, Radil, Ralgapb, Ralgds, Rapgef1, Rasl11a, Rbfox2, Rbl2, Rcbtb2, Rdh14,
Rere, Resf1, Retreg2, Rgl2, Rgma, Rgmb, Rgs12, Rgs3, Rhbdf1, Rhbdf2, Rhobtb1, Rhod, Rnd3, Rnf157, Rnf169, Rnf24, Rnpep, Rpa1, Rpgrip1l, Rspo2, Rsrp1, Rtn4rl1, Rufy2, Runx1t1, Rxfp1,
Rxra, Sardh, Sbk1, Scaper, Scmh1, Scn2a, Scrn1, Sec22c, Selenoo, Senp7, Septin8, Sertad4, Sesn1, Sesn3, Setbp1, Setd7, Sfi1, Sfxn5, Sh3bp4, Sh3d19, Shpk, Sidt2, Sirpa, Slc12a6, Slc1a3,
Slc25a10, Slc25a12, Slc25a44, Slc26a6, Slc40a1, Slc41a3, Slc49a4, Slc4a2, Slc5a3, Slc6a6, Slc9a1, Slmap, Smarca2, Smarcb1, Snai2, Snap47, Snapin, Snta1, Sntb2, Snx1, Snx30, Snx33, Sord, Spart, Spire2,
Sppl2b, Spry1, Add1, Srgap3, Srl, Srpk2, Ssbp3, Sspn, St3gal5, Stard8, Stard9, Stat5a, Stat5b, Steap3, Stoml1, Ston1, Stradb, Strip2, Svil, Syne1, Syne2, Synrg, Tap2, Tax1bp3, Tbc1d2b,
Tbc1d32, Tbc1d4, Tbc1d5, Tbc1d9b, Tbck, Tceanc, Tcf19, Tcf7l2, Tcp11l2, Tcta, Tctn1, Tdrkh, Tdrp, Tef, Polk, Tent5b, Tesk2, Tfdp2, Thnsl2, Thra, Thrsp, Tlr2, Tlr4, Tmed8, Tmem106a,
Tmem119, Tmem144, Tmem179, Tmem43, Tmem53, Tmem94, Tmem98, Tnk2, Tnrc18, Tnrc6b, Tnrc6c, Tns2, Tom1l2, Tppp, Traf4, Trafd1, Trappc12, Trp53inp1, Tsc22d4, Ttc28, Tubd1, Txnip, Uap1l1, Ube2h, Ube3b,
Ucn, Ulk2, Usp20, Utrn, Uvrag, Uvssa, Vac14, Vasp, Vezf1, Vgll3, Vgll4, Vps13c, Vsir, Washc1, WASHC2C, Wdfy1, Wdr13, Wdr35, Wdr62, Wnt16, Wrn, Wwc2, Wwox, Xpc, Ypel2,
Zbtb20, Zbtb37, Zbtb47, Zc2hc1a, Zc3h6, Zcchc2, Zcchc24, Zeb2, Zer1, Zfhx3, Zfp217, Zfp316, Zfp41, Zfp503, Zfp512, Zfp521, Zfp523, Zfpm2, Zfta, Zhx1, Zhx3, Zkscan8, Zmat1, Zmat3, Zmiz2,
Znhit6, Zranb3, Zscan21, Zxdc
